Gene list: GSK-2334470
Species: Homo sapiens
Database: Enrichr library LINCS L1000 Chem Pert Consensus Sigs
Set type: genes differentially expressed after treatment with a drug or compound
Resource: https://maayanlab.cloud/sigcom-lincs/#/Download

Up-regulated or higher (242):
ADIRF AKT3 ALCAM ALDH1A3 AMIGO2 AMOTL2 APLP2 APOD APPBP2 ARHGDIB ARID4B ARID5B ATP5MC2 ATP9A BASP1 BGN BRD8 BTG1 C1RL C2CD5 CALHM2 CAMLG CAVIN2 CCN2 CCNG2
CD9 CDC42EP3 CDH13 CDH2 CDKN1B CEP170 CEP68 CHIC2 CIRBP CITED2 CLEC11A COL4A1 COL4A2 CTBP2 CTDSP1 CTSO DDB2 DDX17 DEPP1 DIXDC1 DKK1 DKK3 DMAC2L DNAJA3 DPYSL3
DUSP6 DZIP1 EAPP ECM1 EDN1 EEF1D EFEMP1 EFNA1 EHD3 EIF3L EIF4B ELK3 ERG F2R FAM3C FAXDC2 FBXO21 FILIP1L FIS1 FLOT2 FN1 FSTL1 GAS1 GPR137B GPR161
GPX1 GRN GSTZ1 HBP1 HECA HES1 HMGA2 HOPX HSD17B11 ID4 IER2 IFI16 IFI6 IFITM1 IFITM2 IFITM3 IGBP1 IGF1R IGF2BP2 IGFBP4 IGFBP5 IMPDH2 ING4 INHBA INHBB
IRS2 ITGB5 JADE2 JAM3 JMJD1C KCTD3 KLHDC2 KRT14 KRT5 LBH LDB2 LDLRAD4 LDOC1 LMO2 LRIG1 LTBP2 LTBP3 LXN LY6E MAB21L1 MACF1 MAP3K7CL MARCKS MARCKSL1 MARF1
MDFIC MGP MPST MT1E MT1H MT1HL1 MTMR11 MYC MYH10 NAP1L1 NBEA NDE1 NEDD9 NID1 NONO NOP53 NPTX2 NR2F2 NRGN NT5E NUMA1 ORAI3 OXTR PAEP PBX1
PBX3 PCGF2 PCMTD2 PDCD4 PDGFRA PHLPP1 PIK3IP1 PLAT PLSCR4 PLXNB2 POLD4 PSD3 PSMG2 PTCH1 PTGIS PTPN13 PXDN RAB13 RALGDS RASA1 RASSF2 RECK RERE REV3L RFNG
RFTN1 RIN2 SASH1 SEMA5A SFTPA2 SFTPB SGCE SH3BGRL SIRT1 SIX1 SLC25A6 SLC2A10 SLC35E2B SLF2 SMAD3 SMARCC2 SMURF2 SORBS3 SORL1 SOX11 SOX4 SPAG16 SPARC SPOCK1 SPRY2
SPSB3 ST6GAL1 STON1 SUN2 SYF2 SYNE1 SYT1 TBC1D2B TCF4 TCF7L1 TFPI TGFB1I1 TGIF1 THBS1 TIA1 TLE4 TMEM204 TMSB15A TMX4 TNFSF10 TNS3 TP53 TRIB2 TRIM2 TRIM22
TRIM8 TRIOBP TST TXNIP VCAN VPREB1 WDFY3 WDTC1 WEE1 WSB1 WWTR1 YPEL1 ZBTB18 ZCCHC24 ZEB1 ZMIZ1 ZNF217

Down-regulated or lower (241):
GOT1, TMEM38B, ABHD5, NQO2, CCNE1, EPCAM, SLC2A1, EIF3J, LMO4, HMOX1, SERP1, NEU1, RAB5IF, FCER1G, CLIC5, FTH1, FGL2, LTF, HGD, ATP6V0B, IDH3A, CHI3L1, IDE, TPD52L1, PALLD,
PELO, PSMD12, PHLDA2, CKS2, CREM, IL13RA2, IL32, HSPD1, XPOT, SCG2, CXCL8, SDC2, TUBB2A, TOB1, AKR1C2, SNRPA1, PAK1IP1, OLFM4, C1QB, ME1, TYROBP, SORD, PLA2G2A, LGR5, UNC13B,
VAPB, ASNS, CCDC86, SLC31A1, GAL, CRYAB, IFI30, DRC9, S100A8, DYNC1I1, DNAJB1, DDX10, TRIM16, SEC24D, SPOCK2, TMEM158, TFRC, CDKN1A, SLC39A8, GUCY1A1, BHLHE40, ESRP1, SSR1, FZD5, FAM162A,
PIR, REG3A, NEBL, PFKP, GADD45A, SLPI, SCD, SLC7A8, VLDLR, SLC2A3, PNO1, SEC13, IL1RN, ALDOC, GPM6B, SERPINA1, PSMD1, CALB1, RRS1, CXADR, CASP10, CCL8, UCHL3, PLAUR, TENT5A,
MLF1, PSMD14, MAFB, P4HA2, SLC7A11, CACYBP, FKBP14, PPID, ABHD3, FPR1, HSPA6, AKR1C3, PRAME, S100A10, EPHX1, HSPA4L, SRPRB, WWC1, RRAGD, TPD52, HSPA5, IDI1, CXCL5, HSPB8, HSPH1,
DHDDS, GLRX2, LRRC59, VEGFA, KYNU, ENO2, AK4, CCNB1, CLGN, EIF4G1, SQLE, DHCR7, CALML4, MAGEA3, ABCB6, CCT5, FOSL2, INSIG1, NANS, SLC7A5, PHGDH, SLC3A2, BNIP3, G6PD, NFIL3,
SSX1, HSP90AA1, DDIT4, TUBA4A, GFPT2, SLC1A3, ATG4A, TIMM17A, AMD1, CD36, ADM, RAB1A, TUBG1, PBK, ARMCX3, STXBP6, CHORDC1, DNAJA1, REG1A, FOLR1, TENT5C, CEBPG, CXCL3, MAGEA6, LYZ,
ATF3, LCP1, HSPA9, ALOX5, PSME4, NRAS, ALDH3A2, HSPE1, F13A1, SAR1B, NUP155, CTSZ, FCGR2C, ISL1, SLN, TDO2, MAGEA12, FKBP4, NAMPT, ABCG2, PTP4A1, CA2, MMP12, AOC1, SHTN1,
CYCS, ARPP19, CA12, TSPAN8, PITRM1, CYP1B1, FCGBP, AKR1B10, DHCR24, PREPL, PMAIP1, HLA-DQA1, EIF2S2, HMGCS1, GCH1, SELENBP1, HIGD1A, BLVRB, GALNT3, HSPA14, ASS1, AKR1C1, TNNC1, RCHY1, ID1,
TSLIG3A, CASP7, KPNA2, RCAN1, CD163, GALNT12, GCLM, GFPT1, ODC1, DDX39A, MSMO1, CFD, STAM, GALE, YME1L1, SEL1L3
